Gene set: Mammalian engineered endogenous applied key, PMC5562215 (Table1)
Species: Homo sapiens
Database: Enrichr library Table Mining of CRISPR Studies
Study: PMC5562215
Set type: hits from tables of published CRISPR screens

Genes (34):
ACTC1, ASCL1, BACH2, CDKN2A, CEACAM5, CXCR4, EPCAM, ERBB2, FOXA2, FRATAXIN, HBB, HBG1, IL1B, IL1R2, IL1RN, IL6ST, KLF4, KLK3, LIN28A, MIAT, MYOD1, NEUROD1, NKX6-1, NTF3, PDX1,
POU5F1, RHOXF2, SOX17, SOX2, TERT, TFRC, TTN, VEGFA, ZFP42
